# CPC006 HA1E 24H-curcubitacin i-10.0

Organism: Homo sapiens
Source: Enrichr library LINCS L1000 Chem Pert
Set type: genes differentially expressed after treatment with a drug or compound
Resource: https://clue.io/

Up-regulated or higher (164):
CEP76, HUNK, HSPH1, BTF3P11, SPICE1, GPATCH1, TM6SF1, NCK1, PLPBP, RNF19B, ALDH3A1, CD81, HNRNPD, CTF1, NRIP1, KRT4, ENDOU, DIPK1A, EI24, HTR3A, LDLRAP1, ANKRD12, IL12A, KIDINS220, ATRAID,
COPS7B, SMC1A, ADCYAP1, FN1, KIR2DL1, MARS1, RETREG2, PTK2B, GAL, BSPRY, JAKMIP2, EPHX2, ADAP1, KRT19P2, CAPN10, YIF1B, HUS1, ARHGAP12, THY1, HFE, GULP1, POU4F2, OAT, BCL6, ADCY3,
PKP3, PCNA, IGHM, KDM3A, PLA2G2E, SIGLEC8, MELK, TCP10L, CMAS, HDGFL3, RNF34, PRR14L, NPAS1, RPAIN, PACC1, ARHGAP19, ZSCAN32, CXCR5, CBX3, EDA, RPIA, DPM2, CFH, KDM5B, NPEPL1,
ATF7IP2, HSPA13, NOX1, ADAMTS7, EP300, DTL, ACTL7A, IMPG1, WWOX, DICER1, CASP1, TCF3, CLN3, HAVCR1, CD40, NR0B1, KCNA5, ATP1B1, INO80B, RTN3, PRNP, HNRNPH2, A4GALT, KAT8, NR0B2,
CAPG, PTMA, ARID4B, COL1A1, NRXN3, IPPK, CNTNAP2, DDX31, RBM42, EPHA3, CLIP1, NREP, FBXO24, TRAPPC10, CGGBP1, KAZALD1, ITPR2, IL17RC, MPC2, ASPN, TCTN3, GPATCH8, HDAC6, ELAVL2, INVS,
CAPRIN1, FOXC2, BDH2, TAPBPL, PRAMEF11, HIGD2A, WASHC3, NTRK2, TBC1D1, SYNRG, PRPF18, TXNRD1, KLHL26, KCNK7, ITCH, APOE, PCCB, CPD, ADH5, TJAP1, DDX4, RNF39, LIMK1, DCSTAMP, KLHL27,
TAOK2, KCNC3, CACNA1I, PPP1CA, BARX1, CA4, NPM1, DTNA, ERGIC3, KDM4A, ENC1, LOXL1, ARL4A, CCL25

Down-regulated or lower (134):
- ABCC3 (ATP binding cassette subfamily C member 3)
- ABCD1 (ATP binding cassette subfamily D member 1)
- ACKR4 (atypical chemokine receptor 4)
- ACTR5 (actin related protein 5)
- ADAM17 (ADAM metallopeptidase domain 17)
- ADAM22 (ADAM metallopeptidase domain 22)
- ADCY2 (adenylate cyclase 2)
- AGBL2 (AGBL carboxypeptidase 2)
- AKT1 (AKT serine/threonine kinase 1)
- ALAD (aminolevulinate dehydratase)
- ANGEL1 (angel homolog 1)
- APOC4 (apolipoprotein C4)
- ARF1 (ARF GTPase 1)
- ARHGAP28 (Rho GTPase activating protein 28)
- ARHGAP35 (Rho GTPase activating protein 35)
- ARHGEF2 (Rho/Rac guanine nucleotide exchange factor 2)
- ARL4C (ARF like GTPase 4C)
- ARRB2 (arrestin beta 2)
- ASB1 (ankyrin repeat and SOCS box containing 1)
- ASGR2 (asialoglycoprotein receptor 2)
- ASMT (acetylserotonin O-methyltransferase)
- ATP6V1D (ATPase H+ transporting V1 subunit D)
- ATXN7L1 (ataxin 7 like 1)
- BABAM2 (BRISC and BRCA1 A complex member 2)
- BAD (BCL2 associated agonist of cell death)
- BCLAF1 (BCL2 associated transcription factor 1)
- BCR (BCR activator of RhoGEF and GTPase)
- BID (BH3 interacting domain death agonist)
- BTC (betacellulin)
- BTN3A1 (butyrophilin subfamily 3 member A1)
- BUB1 (BUB1 mitotic checkpoint serine/threonine kinase)
- C11orf71 (chromosome 11 open reading frame 71)
- C14orf93 (chromosome 14 open reading frame 93)
- C8A (complement C8 alpha chain)
- CA12 (carbonic anhydrase 12)
- CACFD1 (calcium channel flower domain containing 1)
- CALM1 (calmodulin 1)
- CALM3 (calmodulin 3)
- CASP2 (caspase 2)
- CCDC59 (coiled-coil domain containing 59)
- CCDC88A (coiled-coil and HOOK domain protein 88A)
- CCL18 (C-C motif chemokine ligand 18)
- CCL5 (C-C motif chemokine ligand 5)
- CD40 (CD40 molecule)
- CD86 (CD86 molecule)
- CDK17 (cyclin dependent kinase 17)
- CDK2 (cyclin dependent kinase 2)
- CDKL1 (cyclin dependent kinase like 1)
- CDKN2D (cyclin dependent kinase inhibitor 2D)
- CEP135 (centrosomal protein 135)
- CHD7 (chromodomain helicase DNA binding protein 7)
- CMPK1 (cytidine/uridine monophosphate kinase 1)
- COL1A1 (collagen type I alpha 1 chain)
- COL4A3 (collagen type IV alpha 3 chain)
- COPZ2 (coat protein complex I subunit zeta 2)
- COQ8A (coenzyme Q8A)
- CPNE3 (copine 3)
- CPS1 (carbamoyl-phosphate synthase 1)
- CTNND1 (catenin delta 1)
- CTTN (cortactin)
- CYP1A1 (cytochrome P450 family 1 subfamily A member 1)
- DAAM2 (dishevelled associated activator of morphogenesis 2)
- DCK (deoxycytidine kinase)
- DDX3X (DEAD-box helicase 3 X-linked)
- DHRS7B (dehydrogenase/reductase 7B)
- DHRS9 (dehydrogenase/reductase 9)
- DHX34 (DExH-box helicase 34)
- DNAH3 (dynein axonemal heavy chain 3)
- DNAH9 (dynein axonemal heavy chain 9)
- EHMT1 (euchromatic histone lysine methyltransferase 1)
- ELAVL4 (ELAV like RNA binding protein 4)
- EPRS1 (glutamyl-prolyl-tRNA synthetase 1)
- ESRRA (estrogen related receptor alpha)
- ESS2 (ess-2 spliceosome associated protein)
- EVA1B (eva-1 homolog B)
- FDFT1 (farnesyl-diphosphate farnesyltransferase 1)
- FERMT2 (FERM domain containing kindlin 2)
- FGA (fibrinogen alpha chain)
- FLAD1 (flavin adenine dinucleotide synthetase 1)
- FOS (Fos proto-oncogene, AP-1 transcription factor subunit)
- FTSJ1 (FtsJ RNA 2'-O-methyltransferase 1)
- FXR1 (FMR1 autosomal homolog 1)
- GATA3 (GATA binding protein 3)
- GFI1B (growth factor independent 1B transcriptional repressor)
- GMNN (geminin DNA replication inhibitor)
- GNB5 (G protein subunit beta 5)
- GRK3 (G protein-coupled receptor kinase 3)
- GTF2H4 (general transcription factor IIH subunit 4)
- GUCY1A2 (guanylate cyclase 1 soluble subunit alpha 2)
- GUK1 (guanylate kinase 1)
- H4C4 (H4 clustered histone 4)
- HCG4 (HLA complex group 4)
- HDGFL3 (HDGF like 3)
- HMGCS1 (3-hydroxy-3-methylglutaryl-CoA synthase 1)
- HNRNPL (heterogeneous nuclear ribonucleoprotein L)
- KCNK5 (potassium two pore domain channel subfamily K member 5)
- KDELR2 (KDEL endoplasmic reticulum protein retention receptor 2)
- KIFBP (kinesin family binding protein)
- LRRC41 (leucine rich repeat containing 41)
- MAMLD1 (mastermind like domain containing 1)
- NIBAN1 (niban apoptosis regulator 1)
- NOTCH1 (notch receptor 1)
- NT5DC2 (5'-nucleotidase domain containing 2)
- PECR (peroxisomal trans-2-enoyl-CoA reductase)
- PLA2G15 (phospholipase A2 group XV)
- PRCP (prolylcarboxypeptidase)
- PRKACA (protein kinase cAMP-activated catalytic subunit alpha)
- PRKAR1B (protein kinase cAMP-dependent type I regulatory subunit beta)
- PSMD9 (proteasome 26S subunit, non-ATPase 9)
- PSME1 (proteasome activator subunit 1)
- PTPN1 (protein tyrosine phosphatase non-receptor type 1)
- PTPRC (protein tyrosine phosphatase receptor type C)
- RAB27A (RAB27A, member RAS oncogene family)
- RADX (RPA1 related single stranded DNA binding protein, X-linked)
- RETREG2 (reticulophagy regulator family member 2)
- REX1BD (required for excision 1-B domain containing)
- SIRAL2 (SIR2 antiphage like 2)
- SKP1 (S-phase kinase associated protein 1)
- SLC37A4 (solute carrier family 37 member 4)
- SMC4 (structural maintenance of chromosomes 4)
- SSBP2 (single stranded DNA binding protein 2)
- STAT5B (signal transducer and activator of transcription 5B)
- TGFBR2 (transforming growth factor beta receptor 2)
- THAP11 (THAP domain containing 11)
- TMED10 (transmembrane p24 trafficking protein 10)
- TOR1A (torsin family 1 member A)
- TVP23B (trans-golgi network vesicle protein 23 homolog B)
- TXNL4B (thioredoxin like 4B)
- WDR83OS (WD repeat domain 83 opposite strand)
- WIPI1 (WD repeat domain, phosphoinositide interacting 1)
- XBP1 (X-box binding protein 1)
- YJU2 (YJU2 splicing factor homolog)
- ZNF443 (zinc finger protein 443)
- ZNF862 (zinc finger protein 862)
